Organism: Homo sapiens
Source: KnockTF
Method: differential expression after knockdown or knockout of a transcription factor or cofactor; direction is not given

Most changed genes, in the source's order (500):
SNORA74A, CGB1, ZNF185, BMP4, MLC1, CCDC40, SNORA17B, PROX1, GABRG2, ANKRD44, XAF1, TNNT3, SNORA71A, LXN, FAM177B, SYN2, TLR7, ATCAY, OR2A20P, CLVS1, SIK1, AADAT, LRMDA, GBP4, SIRPB2,
LAIR1, SNORA24, FRMD4B, FGL1, ISM2, CIMAP2, ZNF114, LCN6, SNORA80B, MAGED4, NT5E, DNAH2, ZNF488, KLK2, FGD3, RNF125, PEBP4, WNT9B, OLFML1, FGF1, CACNG7, SNORA84, COXFA4L3, NRN1, HCP5,
SCAMP5, PRSS12, MYO3A, TNFRSF11A, B3GNT7, LOC100128239, SGSM1, B3GNT3, SBK1, TNFSF12-TNFSF13, ADRA2B, TRPM1, CFAP95, SUSD4, MMP9, SNORA7B, TBC1D3C, KIAA1755, SEC16B, SLC9A9, GUCA1A, MGLL, MAB21L2, ZBTB7C, LOC284788,
ATP1A2, MAGED4B, SEMA3C, CXCR4, CHRNA1, MORN5, KRT42P, IQCF6, DEFB124, ARHGAP10, EYS, PRSS50, TCF24, ABCC8, PDE9A, LDB2, CLEC4C, EPS8L3, BARHL1, LGSN, ZNF385D, CA7, IDO2, LZTS1, RIMS1,
STK32A, PCDHGA12, CNTNAP2, GAS2, TLR5, ATP5F1EP2, PCDHGB1, NKD1, FAM41C, SNORA71C, CGB2, OLFM3, LOC389332, SDK1, LGALS2, ALPL, SHANK1, USH1C, RFX4, ENAM, IGFBP3, CFAP100, RAET1E, SCNN1B, ADAM18,
ARSI, ANTXRL, GSTT4, CPN1, OR52W1, RGS7, PLN, RPA4, HPR, CRTAC1, ALDOB, SLIT3, RPL23P8, ZNF492, FMN1, ANKRD6, PVRIG, COX6B2, RPPH1, SLC4A9, LY6G6F, IQCF3, NLRP7, CLECL1, GABRB1,
UGT1A6, MLLT3, ZNF829, GSTA2, ARG1, DRD2, PGPEP1L, TMEM207, ZNF773, PRKD1, SYNE2, KIRREL3, B3GALT2, CRYBA2, SELL, CAPN8, DDAH1, MFNG, PIK3R5, DTX4, TTC9B, FRMD6, IGFN1, TG, CACNG3,
ELN, AKR1D1, DTX1, IL10, DUOXA2, PSTPIP1, PLCH2, SLC25A27, ITGAD, TTLL10, IL3, CTRB2, TNP2, PSG9, SLC12A3, CRISP2, GATA6, DOCK5, NSG2, SH2D4B, CLDN24, C2orf72, MYADML, DCDC2, RBM44,
CYP4Z1, ZNF470, VSIG8, CALD1, FBN3, APOC4, CLMN, OR13H1, ALOXE3, IFITM4P, LRFN3, PMEPA1, HAAO, OR1K1, ORM2, LDB3, XIRP2, C11orf16, LOC153910, NKD2, GPR34, ZSCAN23, LOC574538, LIPE, FXYD1,
TEX13A, IL13RA2, PTPRZ1, ROBO1, ABCA17P, KNDC1, ERMN, CTRC, ZIC1, BEAN1, DNAI1, CIMAP1C, SV2B, CRB1, HPCA, PGBD3, DNAI2, PFN2, LYNX1, APCDD1L, OR2T8, SYNPO2L, SLCO3A1, FGG, MAGEA9,
TMEM117, ZNF415, ZFHX2, CCDC144BP, OR8G1, DDX43, TRPC7, GLI2, MEFV, FOLR3, ATP6V1B1, TTR, KIAA1217, TCP11, S1PR4, HSPA2, CGNL1, PPARG, FXYD2, CELA1, DMRTC2, CDH22, TGM7, OLFML2B, PNOC,
CXXC4, RNASE2, COL22A1, C1QTNF4, SYNPO2, C11orf86, RAX2, PROP1, SCN4B, CAV3, GALNT9, SPATA8, TMEM212, GRM7, CEACAM16, PRRT4, GAS7, WNT11, OAS1, NCAN, TMTC1, CCDC27, FCAMR, C8orf48, GGT6,
AR, SDC2, ZSCAN4, OVCH2, KCND2, TAFA3, ACTL7A, THEM5, NOX5, GDF10, SEZ6, SLC15A3, F3, STAC2, SLC39A12, NLRP10, S100A7A, DNAH7, ANKRD31, LIX1, IGF2, CASP4, SSX4B, S100A9, SLC4A11,
PERP, NMUR1, S100A3, FMOD, ALG1L1P, MAGEA11, FBXO16, PRUNE2, OR51M1, TRPM8, PALM2AKAP2, DAGLA, CCR9, TCEAL7, ALB, ZBTB16, LRRC26, JAG1, SCARNA2, UGT1A10, CD300C, CDKL4, MYT1, NECTIN1, SLC16A8,
VCAN, FBLN5, RBFOX3, DNAJC22, LARGE1, DPY19L2, ATP6V1G2, AKAP13, PLAAT2, GPHA2, PRG3, LILRA4, HULC, LOC285593, CP, NPR3, ATOH7, CMTM7, FAM9A, SRL, KRTAP5-9, XAGE1B, KCNJ11, SNORA18, WWTR1,
WFDC3, STPG4, CDKL1, DENND1C, LST1, H2AC20, RPL13AP20, NXN, FXYD3, RSPH1, SOX8, TTC22, C9, H1-1, KCNV2, EPHA10, ARAP2, TECTA, TPO, SMAD1, ENTPD2, RLBP1, RAB27B, AQP6, TREM1,
PRSS30P, GTF2A1L, TAS2R38, FNDC8, ABCC13, ATP2C2, SULT4A1, ZNF354C, MYBPC2, TDRD9, DCST1, TMC8, ANKRD7, BMP6, WDR64, RASGRF1, MOBP, LOC100129138, HLA-DPA1, CBY3, TSPAN8, HHATL, MYOZ1, RNU11, DCN,
ALCAM, DBIL5P, MBP, PLXNA2, PTGIR, IRGM, STEAP1, STAG1, XAGE5, EBF4, ZFP91-CNTF, H4C2, GSTA4, ST3GAL6, RDH8, COMP, GAPDHS, ANGPTL1, NT5C1A, VSX2, TGFBI, CSMD2, TNFAIP6, KCTD1, AOAH,
IRF4, FGFBP2, LHCGR, SCN1A, CPO, IL17RD, GLRA1, MAL2, HTR3B, PARP8, UCHL1, PROM2, ODF1, MYL3, SIGLEC11, CAPN13, MNDA, CADPS, RASEF, LRTM2, BEX3, ZPLD1, ABCG4, TLR10, GPC5,
TSPYL5, FUT7, OR2Z1, MRGPRG, GPC6, AGBL4, CYP4X1, PRSS48, FAM180A, DLL1, UGT2B11, SPRR2A, ABCC6P1, CAPNS2, TGFB2, ENTREP2, RIPOR2, PRG4, PADI2, GRM4, LRRN4, ACE2, CNGA4, DOCK10, EDAR

Perturbed factor: CTCF (DataSet_02_185)
